Set: Norrie Ndp Patient-Derived Glioblastoma GSE128255 1
Species: Homo sapiens
Database: Enrichr library RNAseq Automatic GEO Signatures Human
Study: GSE128255
Set type: genes differentially expressed between conditions of a GEO RNA-seq study

Up-regulated or higher (250):
GSTM4 TGFB2 LIPA COMTD1 WDR44 SLC38A7 OPA3 F8A1 CPD BAHD1 MGRN1 SLC52A1 C1orf52 KRABD5 MAN2B2 SIMC1 TEPSIN ZBTB39 TSLIG3C R3HDM4 TMEM63B AMIGO1 LAMB2 PLA2G15 PCYOX1L
MKNK2 CTDSPL LY96 LCAT ZNF597 GNPTG H3C6 TUT1 RNF141 ZBTB22 RIT1 CBLB ITGAV HSD17B1 DNAJC16 ADAM9 GLIS3 TAGLN MAP3K14 SLC39A11 ABHD4 MYL12A NCKAP1L BCAM ZNF621
NDUFA7 ASIC1 NOXA1 TRIM16L GIPC1 NTNG2 VMAC TIGAR COPS4 PAFAH2 PTTG1IP SERINC3 GPR180 UQCC1 NPLOC4 THAP2 AMY2B IGDCC4 NUS1 ZNF652 MXD4 NARS1 PIP4K2B CXorf38 RFX5
NDUFB5 MANBA SNX27 JMY RETREG3 CPEB4 RNF38 SESN2 H2BC21 UROS ZNF33B ATP6V0D1 MAP3K12 SPRY2 KIAA1549 TMEM69 LRRC37A2 KBTBD3 RAB40B ATP5IF1 GM2A CHMP3 SLC25A12 SOCS5 DESI1
CAMTA2 BNIP3L ARPP19 NAP1L5 HS1BP3 PRKAR1A PVR CRBN RPS19 TMEM9B ARSJ PLA2G12A ZNF610 TIGD6 TAB3 LAMP1 ARF3 EPM2AIP1 NMT1 UNC80 KPNA1 COMMD6 FAXDC2 SLC35A5 GALC
MYORG ATF2 ZNF564 MRTFA COQ8A REEP3 PPP2CB NECTIN4 LYNX1 BTBD1 RFX7 CPT2 NCBP2AS2 TECPR1 RAB4B MXRA7 PRPF3 GSK3B SMPDL3A SLC12A9 LRRC37A3 MARK3 MED14 PEX1 SLCO2A1
UCHL3 NHS H2AC6 SIAE CLYBL HSDL2 ITGB8 VMA12 SIRT5 LRSAM1 DGLUCY AASDHPPT PRAG1 TRIM69 PI4K2A DNAAF9 IRF9 MTMR9 CLN8 NDUFA1 HEATR5B MEIOC PUDP YIPF6 ERBB2
LDAH SLC35F6 MYO5B MOAP1 MINPP1 FCSK TRAPPC6A DDX19A FNDC3A ACOT8 ZDHHC21 USP38 TBC1D3L EML2 PATJ CDH3 SSBP2 RND3 TLL2 ALDH3B1 ECH1 DELE1 PAN3 MCC KCTD21
EXOC2 SETD7 WBP1L ANTXR1 UBE2V1 FAM219B FYTTD1 ADAT2 PDLIM2 LAMTOR1 OR2C3 ZNF441 SLC25A39 MICU3 GALNT2 HYOU1 MTFR1L PIK3R3 BTG2 ZFYVE1 COL4A2 ATP1B1 RETREG2 ANKRD30BL RAB5A
NADSYN1 TENT2 ASCC3 HMG20A RTL8A CDK18 ANKRD46 NID2 TSPAN10 APH1B DYRK1B CPA4 SORL1 GID4 SUGCT CTIF C3orf38 CSNK1G1 PLEKHM1 KLF6 PNRC1 AP3S2 PRDX3 ZNF267 ZSCAN30

Down-regulated or lower (250):
PLAA SLC66A3 TEDC2 SUGT1 ITGA6 PPIH BUB3 ANGEL2 SLF1 CORO1C KLHL28 ILF2 CEP135 RPL35A C21orf58 MTMR12 BNIP3 DAZAP2 EXOSC1 RNASEH2B BRIX1 G0S2 CENPW MGAT1 SESTD1
KLHL23 PDGFRA HNRNPAB ZW10 GPN3 PLA2G4A APOBEC3B TACC3 CRNKL1 FSIP1 TFDP1 MTBP KPNB1 KANSL2 DDX28 UCHL5 FAM81A SMAD2 RNF26 CEP78 SGK1 TPP2 TXNRD1 CDCA2 HMGN1
NNT BAZ2A TEX30 UBE2K MTFR1 CNOT8 PPP1CA RAMAC ZC3H14 THAP12 NTAN1 LPGAT1 LMNB2 MARCKSL1 OBI1 MEX3D B3GALNT1 WEE1 RALGPS2 FBXW11 SNRNP40 SIVA1 CEP57L1 RNF114 ATG9A
MTMR1 TSPYL4 SUZ12 SLAIN2 MAP2K1 HNRNPA0 FDFT1 ZNRF1 ETNK1 SCMH1 OGG1 SREK1 SETD3 RB1CC1 TSN RPA3 KCTD3 MYBL1 RFC2 SMC4 KNSTRN RPS6KB1 TTC9C SRRM1 NCAPD2
ADSL LSM6 GFM1 COX18 SRSF1 CCNC DARS2 MBNL3 DDX52 UBE2E1 MMS22L ABI2 PTGES3 CDK2AP1 CACYBP RNF20 ALKBH5 HMGXB4 POGZ ACP1 CCDC51 PAFAH1B2 NKAPD1 CDC42SE2 PAQR4
SLC29A1 FRRS1L ZCCHC10 AHCTF1 CEP89 CDC20 PLOD2 XTBD1 NFATC2IP KIF24 CKAP2L AKIRIN1 LHFPL6 WDR90 HIPK1 CNOT7 TPPP3 EI24 RFLNB MPHOSPH6 AMMECR1L CCDC126 C6orf47 SLC25A22 DUT
H2AZ2 RRM2 KNTC1 BUD13 MAZ EFCAB11 LDHB KCTD20 NSF MTMR6 RPIA REEP4 ZBTB5 RPS24 CLN6 KRAS TSEN15 NEK2 MZT1 NUDT15 CTDNEP1 VAMP7 GPRIN1 SIKE1 RP11-437B10.1
NEDD1 SPOP HNRNPH1 NCKAP1 ACTL6A CSTF3 SMC6 NACC1 HSDL1 SNRNP27 EAF1 POLR2D HSPH1 GPD2 TUBA1B BCLAF1 ECT2 PABPN1 FIRRM TMEM131L THOC3 VPS37B RBM14 NEIL3 G2E3
NAE1 OSBPL11 ERI3 PCBP2 MED30 AK6 CEP55 LRR1 OSGIN2 DCAF13 S1PR2 POLA2 SPIN4 MOCS3 CNOT11 SMC2 RBBP8 CMSS1 SP4 AGO1 CEP128 BMS1 DEPDC1 CHEK1 CRK
NRF1 SMN1 EMP1 RP11-423H2.1 TTPAL FANCG PSD3 TMEM11 TRIM25 C1orf198 DDX21 RMI2 TSR1 SMYD2 RMI1 MTREX HAUS7 PAQR3 MFN1 CUL5 TUBB3 NUP50 CDCA7L RFWD3 ADSS2
